Organism: Homo sapiens
Source: CM4AI KOLF21J CRISPRi Gene Perturbation Atlas, Harmonizome

Up-regulated genes (246):
ABHD15, ABRA, ABTB3, ACY3, ADAM18, ADAM20, ADAM29, ADAMTSL5, ADGB, AKAP9, AKR1B1, ALDH3A1, ANKRD2, AOC1, AOC3, APOD, ARL5A, ARRDC5, ASB12, ASB14, ATP13A3, AUP1, B3GALT6, BCL11B, BIRC3,
BMX, BNIP2, BRD3OS, BRDT, BTNL3, BUB3, C13orf46, C16orf89, C17orf78, C19orf67, CA5A, CACNA1S, CALML5, CAMK4, CARD9, CAV1, CBLIF, CCDC190, CCDC62, CCDC83, CCR4, CD163, CD79A, CDK18, CEACAM19,
CELF4, CELF6, CES5A, CFAP47, CHP1, CHRFAM7A, CHRNA2, CHTOP, CIMAP1A, CIMIP2B, CIRSR, CLEC2D, CNTN6, COL11A2, CPB2, CPHXL, CPNE5, CPSF4L, CRYBB2, CRYM, CYP4X1, DDN, DLD, DNAAF1, DNAJC24,
DNASE1L2, ECT2L, EDDM3A, EFCAB9, EFNA1, EPHB3, EPHX1, EXO5, EZH1, FADS6, FAM161B, FAM163A, FAM204A, FAM53A, FAU, FCRLB, FEN1, FN3KRP, FOXP3, FSCN1, FTL, FUT9, FZD1, GABRA6, GAPDH,
GAS2L2, GATA1, GATA6, GCDH, GCM2, GDNF, GOT1, GPRASP3, GPRC5D, GPX1, GRAP, GUCY2F, H1-5, H2AC1, H3C13, HGH1, HLA-DMB, HNF4A, HSP90AA1, ISL2, ITGA10, KCND3, KIF19, KRIT1, LAMTOR3,
LGALS12, LGALS7B, LNPEP, LOC122455340, LOC122539214, LSM4, MAGEA4, MALT1, MAP2K1, MAPK8IP2, MCM4, MED24, MEP1A, MFAP1, MRC1, MRPL13, MS4A6E, MUL1, MYOM2, NAA60, NANOS2, NCR2, NFILZ, NKAPL, NLRP8,
NOL12, NPIPA8, NQO1, NUCLEOLIN, OASL, OR56A4, P2RX6, P3H4, PANO1, PARP1, PAX8, PBOV1, PCDHB6, PDCD1, PIGW, PITX3, PKP1, PLN, PMEPA1, PPEF2, PRDM10, PRDM7, PRELID1, PSG9, PSMD6,
PTGES3, PTHLH, QTRT1, RAB44, RASGRP4, RASSF9, RENBP, REPS2, RGCC, RHEX, RIN1, RPL21, RPL27A, RPL7A, RPS23, RPS9, RRH, RXRA, S100Z, SASH3, SCN2B, SERPINB10, SERPIND1, SERTM2, SF3B6,
SFT2D1, SFTPA2, SFTPB, SGCE, SIX6, SLC13A2, SLC22A16, SLC25A19, SLC30A2, SLC35D3, SLCO1C1, SNX16, SPAAR, SPAG8, SPATA9, SPNS3, STAU1, SVOP, TBC1D10C, TEKT1, TEX101, THEMIS, TM7SF2, TMEM97, TPH1,
TREH, TRIM31, TRPM5, TTC5, UCN, UNC13C, UQCRH, USP26, VAV1, VAX2, VIT, VPS29, VSIG10L2, WDFY4, WEE2, YBX3, YPEL4, ZC3H11D, ZNF346, ZNF492, ZNF708

Silenced gene: C1orf52
